CHRNB1
Homo sapiens, Harmonizome dataset LINCS L1000 CMAP CRISPR Knockout Consensus Signatures

cholinergic receptor, nicotinic, beta 1 (muscle). The muscle acetylcholine receptor is composed of five subunits: two alpha subunits and one beta, one gamma, and one delta subunit. This gene encodes the beta subunit of the acetylcholine receptor. The acetylcholine receptor changes conformation upon acetylcholine binding leading to the opening of an ion-conducting channel across the plasma membrane. Mutations in this gene are associated with slow-channel congenital myasthenic syndrome. [provided by RefSeq, Jul 2008] (NCBI Entrez Gene Database, 1140)

Link: https://ncbi.nlm.nih.gov/gene/1140
Set type: gene perturbation
Association: gene-gene associations by differential expression of gene A following perturbation of gene B
Measurement: gene expression by L1000 assay

Increased expression (250):
FGFR3, COPS7A, DLK1, KCNJ16, SFRP1, NTS, TIMM22, PDGFRA, BASP1, PRKCA, FABP7, TXLNA, APOA2, GRIA2, PROM1, TCN1, WNT5A, PKM, APOC2, TPI1, AFP, PLK1, IKBKE, CEBPA, RCAN1,
SERPINA1, STC1, LYN, CSGALNACT1, ENO1, F3, SYNM, CDH2, APLP2, MYB, MLEC, SPOCK1, NTRK2, PRUNE2, BNIP3, TUBB4B, SPRY2, XPO7, MTCL1, BAMBI, TRIB2, ROBO1, UST, NAA40, P3H2,
ANP32E, LGALS1, KDM5D, TNC, CRYBG1, SPRED2, CNR1, GPX2, AHSG, ID4, PTN, DLG5, PHGDH, SNAP25, TSPAN5, LGR5, STEAP3, SCD, ZBTB18, CTPS1, SERPINE2, PRRC2B, TGFBI, RPS4Y1, DCXR,
TUBB2A, ADGRE1, ALB, S100A11, COL4A5, CREB3L1, TUBB3, GALNT10, LGR4, NDRG1, PITX3, AKT3, VTCN1, DLGAP5, SMARCA2, LEPR, HDAC1, PADI2, ANPEP, IRX5, NOTCH2, ABCC4, ATP1A1, PTPRD, PNMA8A,
UBE2S, FAM168A, DEFA5, RUVBL2, PLAT, TMEM158, FOXM1, SATB2, HOXC10, SLC25A37, MED22, NFASC, SPA17, FBP1, NACC2, BUB3, TRMT5, NES, MB, PTPRN2, GAD1, DPY19L2P2, YWHAE, LIG1, RTN3,
TFF3, TSPO, CLSTN1, AGO1, TRIM28, SORBS2, HDAC6, WWTR1, GPM6A, FASN, PPM1H, AKAP7, MID1, KAZN, CHIC2, NDP, CLDN10, TTC3, PAMR1, IGFBP1, KAT7, MAMLD1, SEMA5A, ACAT2, TULP4,
GNAI1, KIF20A, SSBP2, APOB, CXCL5, HNRNPUL1, SOX10, GAS1, PRKDC, LSS, EYA2, RNASE2, TMEM255A, SLCO1B3, TOP2A, VOPP1, ITIH2, MAP1A, CDC42EP3, DRC9, GLDC, AZU1, PFN1, DNAJC6, CCNF,
KBTBD11, SRPX, NEIL3, LZTFL1, ACACA, ANXA6, DHRS11, ASRGL1, GRAMD1C, PCSK1, CTSZ, PDZD8, SLC5A6, TRIP13, GUCY2C, TPM2, ACSL1, CNTNAP1, FGF1, WEE1, TRIM29, CD302, ZIC1, TNKS, MARCKSL1,
CDC45, PCOLCE2, ZNF580, USP32P2, PTPRZ1, TRPM3, RAB11A, NAV2, BLM, NAV3, IDH2, CIT, DENND2B, HEPH, AGRN, SALL1, COL21A1, HMGB2, SLC22A4, ECHS1, KIF4A, EFHD2, SCRG1, YKT6, MFAP3L,
HMGN2, CBX5, ACO1, REV3L, CASC3, SHOX2, PRKD3, HMGCS2, GSTA4, ARID1A, ICMT, SCARA3, LUC7L3, CA10, FJX1, ACTG2, IGSF3, ZHX3, GFAP, UNC119B, CEP55, RBM14, PCSK1N, SLC15A2, DPYSL2

Decreased expression (250):
DNAJA3, CA2, IFI27, HSPA1A, WDR7, LUM, CLEC2B, FABP4, ADIRF, CCND1, CHAC1, RARRES2, H1-2, SLPI, ANXA3, CXCL10, ARPP19, LCP1, EIF5, G0S2, ZNF91, NUDT9, LSM5, H2AC6, H2BC5,
NVL, CXCL13, RGCC, SLC38A2, CD55, ASPN, PLAAT3, ADH1B, SCNN1A, CNIH4, CPE, MOB4, TXNL1, LAMP3, TMEM70, FN1, DCN, CFB, JCHAIN, ERGIC2, CD52, ATF3, TAF9, CXCL2, HBB,
EGR1, ISG15, CXCL11, IFI6, GUCY1A1, TSPAN13, HERPUD1, RGS5, BTG2, HSPA6, AOC3, BST2, MMP1, LTB, NSA2, NPY1R, KLF6, KIAA0040, DNAJB9, GULP1, KLHL24, PMAIP1, CLEC3B, HSPB8, SCUBE2,
ZNF281, GNAS, ZNF165, MT1M, H2BC9, CLIC5, CD36, PLBD1, EGFL6, KRT14, WDR26, ABCA8, RABGGTB, MYO1B, KLK5, DDIT3, TXNL4A, CDKN1A, ARMCX3, TMSB15A, LRRFIP1, PPL, RETREG1, SST, MX1,
SERPINB5, HSPH1, H2AC25, COX7A1, CARHSP1, KLK10, CSNK1A1, HSPE1, FOXO1, FRZB, EFNA1, SCARB2, LAMTOR3, COL3A1, S100A2, SAMHD1, CRK, CXADR, SPARCL1, HOPX, SEMA3B, IFIT1, MCL1, ELOC, CLDN7,
SLC39A8, IFI44L, HMOX1, H2BC12, SYNPO, GABARAPL2, EGR3, GPRC5A, TAP1, MFAP4, XIC, PLN, TACSTD2, ALDH1A3, ABHD3, KLF5, FILIP1L, H2AC8, RAPGEF5, CD93, CDIPT, EMCN, HSP90AA1, LSM8, RPS27L,
IRF7, C21orf91, ANKRD12, PIGP, ALDH3A2, IL32, CD40, CST6, PDE2A, SERPINB8, IFIT3, VAMP5, PDPK1, WSB1, IL1RN, FUT1, PLVAP, WASL, ZBTB35, PLIN2, CHST15, MECOM, GUSBP3, GAB2, GTF2B,
MPHOSPH8, MRPL18, NAA15, MID1IP1, CDH5, PIEZO2, RBM47, ECM2, MALL, HBP1, CYB5A, GEM, AMOTL2, DNAJA1, GCH1, CKS2, MRPL57, UBFD1, TMEM50B, SERINC1, FGL2, OASL, ATP6V1D, RNF167, ADIPOQ,
ISG20, WARS1, DCLK1, C7, MOAP1, TPD52, RSAD2, EIF1B, MMP9, SPINK1, SCG5, NDUFS4, ARHGAP29, EPPK1, NMU, EGR2, EIF2S3, ATP6V1G1, RAB5IF, CCL8, HMOX2, HCP5, ATP6V1H, TNFRSF12A, FADD,
S100A14, PIN4, BRD4, CNPY3, MARCHF5, RIGI, ATF7IP, MXRA5, DPT, C1orf54, H2AC14, SFRP4, SEC62, TRAM1, CYP4B1, SOX4, F2RL1, BANP, ORMDL2, LOXL1, SELE, ITIH5, S100P, GIMAP6, SP110
